Organism: Homo sapiens
Source: Harmonizome dataset Tahoe Therapeutics Tahoe 100M Perturbation Atlas
Set type: drug perturbation
Association: gene-drug perturbation associations by differential expression of gene following drug perturbation
Measurement: gene expression by RNA-seq

Increased expression (100):
- HIF1A (hypoxia inducible factor 1 subunit alpha)
- MT2A (metallothionein 2A)
- PTPN12 (protein tyrosine phosphatase non-receptor type 12)
- MAP4K4 (mitogen-activated protein kinase kinase kinase kinase 4)
- APBB2 (amyloid beta precursor protein binding family B member 2)
- UBA6 (ubiquitin like modifier activating enzyme 6)
- USP3 (ubiquitin specific peptidase 3)
- PTK2 (protein tyrosine kinase 2)
- ATP13A3 (ATPase 13A3)
- UGCG (UDP-glucose ceramide glucosyltransferase)
- SDK1 (sidekick cell adhesion molecule 1)
- ANKRD11 (ankyrin repeat domain 11)
- ANKRD28 (ankyrin repeat domain 28)
- RICTOR (RPTOR independent companion of MTOR complex 2)
- UBR5 (ubiquitin protein ligase E3 component n-recognin 5)
- NCKAP1 (NCK associated protein 1)
- NPM1 (nucleophosmin 1)
- MTSS1 (MTSS I-BAR domain containing 1)
- NAP1L1 (nucleosome assembly protein 1 like 1)
- UBE2E2 (ubiquitin conjugating enzyme E2 E2)
- ELL2 (elongation factor for RNA polymerase II 2)
- CXCL8 (C-X-C motif chemokine ligand 8)
- LRRFIP2 (LRR binding FLII interacting protein 2)
- PELI1 (pellino E3 ubiquitin protein ligase 1)
- PNISR (PNN interacting serine and arginine rich protein)
- CDH13 (cadherin 13)
- ACTR3 (actin related protein 3)
- MED13L (mediator complex subunit 13L)
- PARD3 (par-3 family cell polarity regulator)
- NUP58 (nucleoporin 58)
- NPTN (neuroplastin)
- PSMD14 (proteasome 26S subunit, non-ATPase 14)
- EPS8 (EGFR pathway substrate 8, signaling adaptor)
- PPFIBP1 (PPFIB scaffold protein 1)
- RAB8B (RAB8B, member RAS oncogene family)
- MYO1B (myosin IB)
- KDM6A (lysine demethylase 6A)
- NRG1 (neuregulin 1)
- ZFAND6 (zinc finger AN1-type containing 6)
- FOXJ3 (forkhead box J3)
- DAAM1 (dishevelled associated activator of morphogenesis 1)
- RPL17-C18orf32 (RPL17-C18orf32 readthrough)
- MAPK8 (mitogen-activated protein kinase 8)
- AGFG1 (ArfGAP with FG repeats 1)
- OSBPL8 (oxysterol binding protein like 8)
- PIAS2 (protein inhibitor of activated STAT 2)
- BMPR2 (bone morphogenetic protein receptor type 2)
- STC1 (stanniocalcin 1)
- ADAM10 (ADAM metallopeptidase domain 10)
- JMJD1C (jumonji domain containing 1C)
- CDC73 (cell division cycle 73)
- RASSF8 (Ras association domain family member 8)
- ZEB1 (zinc finger E-box binding homeobox 1)
- LRBA (LPS responsive beige-like anchor protein)
- RPL31 (ribosomal protein L31)
- RPS24 (ribosomal protein S24)
- HNRNPU (heterogeneous nuclear ribonucleoprotein U)
- FUBP1 (far upstream element binding protein 1)
- ZFAND3 (zinc finger AN1-type containing 3)
- WDR43 (WD repeat domain 43)
- BRWD1 (bromodomain and WD repeat domain containing 1)
- LUC7L3 (LUC7 like 3 pre-mRNA splicing factor)
- SLC38A2 (solute carrier family 38 member 2)
- POU2F1 (POU class 2 homeobox 1)
- EIF5B (eukaryotic translation initiation factor 5B)
- SRPK2 (SRSF protein kinase 2)
- MEMO1 (mediator of cell motility 1)
- RAB27B (RAB27B, member RAS oncogene family)
- IGF2BP2 (insulin like growth factor 2 mRNA binding protein 2)
- AP3S1 (adaptor related protein complex 3 subunit sigma 1)
- MAP4K5 (mitogen-activated protein kinase kinase kinase kinase 5)
- FTL (ferritin light chain)
- RBM33 (RNA binding motif protein 33)
- ELF2 (E74 like ETS transcription factor 2)
- RPS5 (ribosomal protein S5)
- ANTXR2 (ANTXR cell adhesion molecule 2)
- RNF145 (ring finger protein 145)
- BMP2K (BMP2 inducible kinase)
- DNAJC1 (DnaJ heat shock protein family (Hsp40) member C1)
- HBS1L (HBS1 like translational GTPase)
- ADAM17 (ADAM metallopeptidase domain 17)
- TOP1 (DNA topoisomerase I)
- KDM3A (lysine demethylase 3A)
- SS18 (SS18 subunit of BAF chromatin remodeling complex)
- PPP3R1 (protein phosphatase 3 regulatory subunit B, alpha)
- HNRNPH1 (heterogeneous nuclear ribonucleoprotein H1)
- PPP2R2A (protein phosphatase 2 regulatory subunit Balpha)
- TRA2A (transformer 2 alpha homolog)
- CELF1 (CUGBP Elav-like family member 1)
- WAC (WW domain containing adaptor with coiled-coil)
- KDM7A (lysine demethylase 7A)
- CTNNA1 (catenin alpha 1)
- FAR1 (fatty acyl-CoA reductase 1)
- CLEC1B (C-type lectin domain family 1 member B)
- TKT (transketolase)
- MARCHF6 (membrane associated ring-CH-type finger 6)
- RFFL (ring finger and FYVE like domain containing E3 ubiquitin protein ligase)
- RAD23B (RAD23 nucleotide excision repair protein B)
- MLLT10 (MLLT10 histone lysine methyltransferase DOT1L cofactor)
- HNRNPH3 (heterogeneous nuclear ribonucleoprotein H3)

Decreased expression (100):
- PDE4D (phosphodiesterase 4D)
- CD55 (CD55 molecule (Cromer blood group))
- AKAP12 (A-kinase anchoring protein 12)
- NAMPT (nicotinamide phosphoribosyltransferase)
- GPRC5A (G protein-coupled receptor class C group 5 member A)
- GAPDH (glyceraldehyde-3-phosphate dehydrogenase)
- FAM20C (FAM20C golgi associated secretory pathway kinase)
- PRELID2 (PRELI domain containing 2)
- FBXL13 (F-box and leucine rich repeat protein 13)
- SERPINE1 (serpin family E member 1)
- NCOA7 (nuclear receptor coactivator 7)
- HSP90B1 (heat shock protein 90 beta family member 1)
- SMAD3 (SMAD family member 3)
- LOX (lysyl oxidase)
- DDIT3 (DNA damage inducible transcript 3)
- P4HB (prolyl 4-hydroxylase subunit beta)
- GOLGA4 (golgin A4)
- LRRFIP1 (LRR binding FLII interacting protein 1)
- PTGS2 (prostaglandin-endoperoxide synthase 2)
- IGFBP3 (insulin like growth factor binding protein 3)
- ATXN1 (ataxin 1)
- RAD51B (RAD51 paralog B)
- KDM2A (lysine demethylase 2A)
- FBXO32 (F-box protein 32)
- CSGALNACT1 (chondroitin sulfate N-acetylgalactosaminyltransferase 1)
- RBMS3 (RNA binding motif single stranded interacting protein 3)
- ETV6 (ETS variant transcription factor 6)
- CALU (calumenin)
- OSMR (oncostatin M receptor)
- SEC31A (SEC31 homolog A, COPII component)
- PAPPA (pappalysin 1)
- USP34 (ubiquitin specific peptidase 34)
- RAI14 (retinoic acid induced 14)
- SYAP1 (synapse associated protein 1)
- CANX (calnexin)
- MAML2 (mastermind like transcriptional coactivator 2)
- LOXL2 (lysyl oxidase like 2)
- ABL2 (ABL proto-oncogene 2, non-receptor tyrosine kinase)
- ZBTB20 (zinc finger and BTB domain containing 20)
- ZC3H12C (zinc finger CCCH-type containing 12C)
- PDIA3 (protein disulfide isomerase family A member 3)
- CA12 (carbonic anhydrase 12)
- GRB10 (growth factor receptor bound protein 10)
- GBE1 (1,4-alpha-glucan branching enzyme 1)
- TPR (translocated promoter region, nuclear basket protein)
- PITPNC1 (phosphatidylinositol transfer protein cytoplasmic 1)
- ACBD3 (acyl-CoA binding domain containing 3)
- DDIT4 (DNA damage inducible transcript 4)
- HDLBP (high density lipoprotein binding protein)
- PSD3 (pleckstrin and Sec7 domain containing 3)
- TAS2R14 (taste 2 receptor member 14)
- RBM39 (RNA binding motif protein 39)
- SERPINB1 (serpin family B member 1)
- ATM (ATM serine/threonine kinase)
- IMMP2L (inner mitochondrial membrane peptidase subunit 2)
- SOD2 (superoxide dismutase 2)
- EGR1 (early growth response 1)
- TMEM263 (transmembrane protein 263)
- LMAN1 (lectin, mannose binding 1)
- AKAP9 (A-kinase anchoring protein 9)
- STAT1 (signal transducer and activator of transcription 1)
- PRKCSH (PRKCSH beta subunit of glucosidase II)
- SQSTM1 (sequestosome 1)
- MX2 (MX dynamin like GTPase 2)
- EFNA5 (ephrin A5)
- AOPEP (aminopeptidase O (putative))
- EGFR (epidermal growth factor receptor)
- JUN (Jun proto-oncogene, AP-1 transcription factor subunit)
- METTL15 (methyltransferase 15, mitochondrial 12S rRNA N4-cytidine)
- AGAP1 (ArfGAP with GTPase domain, ankyrin repeat and PH domain 1)
- EHBP1 (EH domain binding protein 1)
- GNGT1 (G protein subunit gamma transducin 1)
- ANXA2 (annexin A2)
- SLC6A6 (solute carrier family 6 member 6)
- TENT5A (terminal nucleotidyltransferase 5A)
- ARF4 (ARF GTPase 4)
- HIVEP2 (HIVEP zinc finger 2)
- LOC102724023 (glutamine amidotransferase class 1 domain containing 3B)
- BLZF1 (basic leucine zipper nuclear factor 1)
- HDAC9 (histone deacetylase 9)
- PLOD2 (procollagen-lysine,2-oxoglutarate 5-dioxygenase 2)
- GPC6 (glypican 6)
- ZMYND8 (zinc finger MYND-type containing 8)
- IFI16 (interferon gamma inducible protein 16)
- BABAM2 (BRISC and BRCA1 A complex member 2)
- PTPRR (protein tyrosine phosphatase receptor type R)
- RAB1A (RAB1A, member RAS oncogene family)
- CDH2 (cadherin 2)
- SNX6 (sorting nexin 6)
- HSPA5 (heat shock protein family A (Hsp70) member 5)
- ITPR1 (inositol 1,4,5-trisphosphate receptor type 1)
- UMAD1 (UBAP1-MVB12-associated (UMA) domain containing 1)
- TBC1D22A (TBC1 domain family member 22A)
- BASP1 (brain abundant membrane attached signal protein 1)
- COXFA4L3 (cytochrome c oxidase associated subunit FA4L3)
- NFKBIA (NFKB inhibitor alpha)
- EXOC4 (exocyst complex component 4)
- NAV2 (neuron navigator 2)
- MLLT3 (MLLT3 super elongation complex subunit)
- LOC112694756 (uncharaterized LOC112694756)

Gene list: Benproperine (phosphate)_NCI-H1792
Benproperine (phosphate) perturbation in NCI-H1792 cell line (Tahoe Therapeutics)
